# BRD-K67868012_PI-103_PC3_24_h_3.33_um

Organism: Homo sapiens
Source: Harmonizome dataset LINCS L1000 CMAP Signatures of Differentially Expressed Genes for Small Molecules
Set type: small molecule perturbation
Association: gene-small molecule associations by differential expression of gene following small molecule perturbation
Measurement: gene expression by L1000 assay

Increased expression (131):
- 1060P11.3
- ABCC3 (ATP binding cassette subfamily C member 3)
- ACSF2 (acyl-CoA synthetase family member 2)
- AGR2 (anterior gradient 2, protein disulphide isomerase family member)
- ALDH1A1 (aldehyde dehydrogenase 1 family member A1)
- AMOTL2 (angiomotin like 2)
- ANPEP (alanyl aminopeptidase, membrane)
- ARID5B (AT-rich interaction domain 5B)
- ASS1 (argininosuccinate synthase 1)
- BASP1 (brain abundant membrane attached signal protein 1)
- BHLHE41 (basic helix-loop-helix family member e41)
- CALCOCO1 (calcium binding and coiled-coil domain 1)
- CAV1 (caveolin 1)
- CAV2 (caveolin 2)
- CCN2 (cellular communication network factor 2)
- CCNG2 (cyclin G2)
- CD55 (CD55 molecule (Cromer blood group))
- CD59 (CD59 molecule (CD59 blood group))
- CDKN1B (cyclin dependent kinase inhibitor 1B)
- CDKN2A (cyclin dependent kinase inhibitor 2A)
- CEACAM6 (CEA cell adhesion molecule 6)
- CITED2 (Cbp/p300 interacting transactivator with ED-rich tail 2)
- CRIM1 (cysteine rich transmembrane BMP regulator 1)
- CSGALNACT1 (chondroitin sulfate N-acetylgalactosaminyltransferase 1)
- DAB2 (DAB adaptor protein 2)
- DEPTOR (DEP domain containing MTOR interacting protein)
- DHRS3 (dehydrogenase/reductase 3)
- DKK1 (dickkopf Wnt signaling pathway inhibitor 1)
- DUSP4 (dual specificity phosphatase 4)
- DUSP6 (dual specificity phosphatase 6)
- EFNA1 (ephrin A1)
- EIF4B (eukaryotic translation initiation factor 4B)
- ERBB2 (erb-b2 receptor tyrosine kinase 2)
- FABP4 (fatty acid binding protein 4)
- FEZ2 (fasciculation and elongation protein zeta 2)
- FOXO4 (forkhead box O4)
- FXR1 (FMR1 autosomal homolog 1)
- GAA (alpha glucosidase)
- GABARAPL1 (GABA type A receptor associated protein like 1)
- GAS1 (growth arrest specific 1)
- GATA3 (GATA binding protein 3)
- GLUL (glutamate-ammonia ligase)
- GSDMB (gasdermin B)
- GSN (gelsolin)
- H2AC6 (H2A clustered histone 6)
- H2BC5 (H2B clustered histone 5)
- HBP1 (HMG-box transcription factor 1)
- HDAC6 (histone deacetylase 6)
- HLA-E (major histocompatibility complex, class I, E)
- HPGD (15-hydroxyprostaglandin dehydrogenase)
- HSD17B11 (hydroxysteroid 17-beta dehydrogenase 11)
- IDS (iduronate 2-sulfatase)
- IGBP1 (immunoglobulin binding protein 1)
- IGF1R (insulin like growth factor 1 receptor)
- IGFBP7 (insulin like growth factor binding protein 7)
- IRS2 (insulin receptor substrate 2)
- JUP (junction plakoglobin)
- KAT6B (lysine acetyltransferase 6B)
- KRT18 (keratin 18)
- KRT19 (keratin 19)
- KRT7 (keratin 7)
- KRT8 (keratin 8)
- KYNU (kynureninase)
- LEPR (leptin receptor)
- LETMD1 (LETM1 domain containing 1)
- LGALS3 (galectin 3)
- LGALS8 (galectin 8)
- LXN (latexin)
- MAGED2 (MAGE family member D2)
- MARCKS (myristoylated alanine rich protein kinase C substrate)
- MET (MET proto-oncogene, receptor tyrosine kinase)
- MVP (major vault protein)
- MYO5C (myosin VC)
- NEAT1 (nuclear paraspeckle assembly transcript 1)
- NET1 (neuroepithelial cell transforming 1)
- NOP53 (NOP53 ribosome biogenesis factor)
- NR1H3 (nuclear receptor subfamily 1 group H member 3)
- NR3C1 (nuclear receptor subfamily 3 group C member 1)
- NT5E (5'-nucleotidase ecto)
- OGT (O-linked N-acetylglucosamine (GlcNAc) transferase)
- P4HTM (prolyl 4-hydroxylase, transmembrane)
- PAN2 (poly(A) specific ribonuclease subunit PAN2)
- PDGFD (platelet derived growth factor D)
- PDK4 (pyruvate dehydrogenase kinase 4)
- PDZK1IP1 (PDZK1 interacting protein 1)
- PGAP3 (post-GPI attachment to proteins phospholipase 3)
- PLPP3 (phospholipid phosphatase 3)
- PNRC1 (proline rich nuclear receptor coactivator 1)
- PPL (periplakin)
- PRSS23 (serine protease 23)
- PTPRO (protein tyrosine phosphatase receptor type O)
- QARS
- RAB13 (RAB13, member RAS oncogene family)
- RARRES1 (retinoic acid receptor responder 1)
- RBKS (ribokinase)
- RSRP1 (arginine and serine rich protein 1)
- RTN2 (reticulon 2)
- S100P (S100 calcium binding protein P)
- SELENOP (selenoprotein P)
- SERINC3 (serine incorporator 3)
- SERPINB1 (serpin family B member 1)
- SERPINE1 (serpin family E member 1)
- SGK1 (serum/glucocorticoid regulated kinase 1)
- SLC25A6 (solute carrier family 25 member 6)
- SLC2A10 (solute carrier family 2 member 10)
- SLC38A2 (solute carrier family 38 member 2)
- SMAD3 (SMAD family member 3)
- SNHG32 (small nucleolar RNA host gene 32)
- SOX4 (SRY-box transcription factor 4)
- SPATA20 (spermatogenesis associated 20)
- SPRED2 (sprouty related EVH1 domain containing 2)
- SPRY1 (sprouty RTK signaling antagonist 1)
- ST6GALNAC2 (ST6 N-acetylgalactosaminide alpha-2,6-sialyltransferase 2)
- SYNGR3 (synaptogyrin 3)
- TCTA (T cell leukemia translocation altered)
- TENT5A (terminal nucleotidyltransferase 5A)
- TFF1 (trefoil factor 1)
- TFPI (tissue factor pathway inhibitor)
- TIMP3 (TIMP metallopeptidase inhibitor 3)
- TM4SF1 (transmembrane 4 L six family member 1)
- TNFRSF21 (TNF receptor superfamily member 21)
- TNS3 (tensin 3)
- TPP1 (tripeptidyl peptidase 1)
- TRAPPC6A (trafficking protein particle complex subunit 6A)
- TSC22D1 (TSC22 domain family member 1)
- TSPAN31 (tetraspanin 31)
- TXNIP (thioredoxin interacting protein)
- WDR13 (WD repeat domain 13)
- WDR45 (WD repeat domain 45)
- YPEL5 (yippee like 5)
- ZNF91 (zinc finger protein 91)

Decreased expression (67):
- AEBP1 (AE binding protein 1)
- AGPAT5 (1-acylglycerol-3-phosphate O-acyltransferase 5)
- AMD1 (adenosylmethionine decarboxylase 1)
- ATAD2 (ATPase family AAA domain containing 2)
- BHLHE40 (basic helix-loop-helix family member e40)
- BNIP3 (BCL2 interacting protein 3)
- BTG3 (BTG anti-proliferation factor 3)
- CCL20 (C-C motif chemokine ligand 20)
- CCNA2 (cyclin A2)
- CCNE2 (cyclin E2)
- CDC25A (cell division cycle 25A)
- CDC6 (cell division cycle 6)
- CDK2 (cyclin dependent kinase 2)
- CENPU (centromere protein U)
- CHEK1 (checkpoint kinase 1)
- DBF4 (DBF4-CDC7 kinase regulatory subunit)
- DDIT4 (DNA damage inducible transcript 4)
- DTL (denticleless E3 ubiquitin protein ligase adapter)
- ELOVL6 (ELOVL fatty acid elongase 6)
- EZH2 (enhancer of zeste 2 polycomb repressive complex 2 subunit)
- FADS1 (fatty acid desaturase 1)
- FASN (fatty acid synthase)
- FEN1 (flap structure-specific endonuclease 1)
- GGCT (gamma-glutamylcyclotransferase)
- GINS1 (GINS complex subunit 1)
- GINS2 (GINS complex subunit 2)
- HAT1 (histone acetyltransferase 1)
- HIGD1A (HIG1 hypoxia inducible domain family member 1A)
- HK2 (hexokinase 2)
- HSPA14 (heat shock protein family A (Hsp70) member 14)
- IGFBP3 (insulin like growth factor binding protein 3)
- IL13RA2 (interleukin 13 receptor subunit alpha 2)
- INSIG1 (insulin induced gene 1)
- JCHAIN (joining chain of multimeric IgA and IgM)
- LAMP5 (lysosome associated membrane protein 5)
- LEF1 (lymphoid enhancer binding factor 1)
- LMNB2 (lamin B2)
- MAD2L1 (mitotic arrest deficient 2 like 1)
- MCM10 (minichromosome maintenance 10 replication initiation factor)
- MCM3 (minichromosome maintenance complex component 3)
- MCM4 (minichromosome maintenance complex component 4)
- MCM6 (minichromosome maintenance complex component 6)
- MELK (maternal embryonic leucine zipper kinase)
- MICAL2 (microtubule associated monooxygenase, calponin and LIM domain containing 2)
- MLLT11 (MLLT11 transcription factor 7 cofactor)
- MYBL2 (MYB proto-oncogene like 2)
- NAMPT (nicotinamide phosphoribosyltransferase)
- ODC1 (ornithine decarboxylase 1)
- P4HA2 (prolyl 4-hydroxylase subunit alpha 2)
- PAICS (phosphoribosylaminoimidazole carboxylase and phosphoribosylaminoimidazolesuccinocarboxamide synthase)
- PBK (PDZ binding kinase)
- PCLAF (PCNA clamp associated factor)
- PLOD2 (procollagen-lysine,2-oxoglutarate 5-dioxygenase 2)
- POLE2 (DNA polymerase epsilon 2, accessory subunit)
- PPIF (peptidylprolyl isomerase F)
- PSMC3IP (PSMC3 interacting protein)
- RFC3 (replication factor C subunit 3)
- RNF138 (ring finger protein 138)
- RRM2 (ribonucleotide reductase regulatory subunit M2)
- RUBCNL (rubicon like autophagy enhancer)
- SCARB1 (scavenger receptor class B member 1)
- SESN1 (sestrin 1)
- SPC25 (SPC25 component of NDC80 kinetochore complex)
- SRM (spermidine synthase)
- TFRC (transferrin receptor)
- TUBG1 (tubulin gamma 1)
- TYMS (thymidylate synthetase)
